# trichlormethiazide-4783

Organism: Homo sapiens
Source: Harmonizome dataset CMAP Signatures of Differentially Expressed Genes for Small Molecules
Set type: small molecule perturbation
Association: gene-small molecule associations by differential expression of gene following small molecule perturbation
Measurement: gene expression by microarray

Increased expression (98):
- ADAMTS20 (ADAM metallopeptidase with thrombospondin type 1 motif 20)
- ADH1B (alcohol dehydrogenase 1B (class I), beta polypeptide)
- AGFG2 (ArfGAP with FG repeats 2)
- ALOX15 (arachidonate 15-lipoxygenase)
- AMACR (alpha-methylacyl-CoA racemase)
- AP4S1 (adaptor related protein complex 4 subunit sigma 1)
- ATM (ATM serine/threonine kinase)
- ATP6V0A1 (ATPase H+ transporting V0 subunit a1)
- ATRX (ATRX chromatin remodeler)
- BRF2 (BRF2 general transcription factor IIIB subunit)
- CAMK1 (calcium/calmodulin dependent protein kinase I)
- CAPN9 (calpain 9)
- CD58 (CD58 molecule)
- CD86 (CD86 molecule)
- CDKAL1 (CDKAL1 threonylcarbamoyladenosine tRNA methylthiotransferase)
- CHRNA4 (cholinergic receptor nicotinic alpha 4 subunit)
- CIDEB (cell death inducing DFFA like effector b)
- CNOT9 (CCR4-NOT transcription complex subunit 9)
- CR1 (complement C3b/C4b receptor 1 (Knops blood group))
- CTRC (chymotrypsin C)
- DEPDC5 (DEP domain containing 5, GATOR1 subcomplex subunit)
- EXOSC1 (exosome component 1)
- FGF17 (fibroblast growth factor 17)
- FGF6 (fibroblast growth factor 6)
- FH (fumarate hydratase)
- FNTB (farnesyltransferase, CAAX box, subunit beta)
- FRMD4B (FERM domain containing 4B)
- FZD9 (frizzled class receptor 9)
- GALNT12 (polypeptide N-acetylgalactosaminyltransferase 12)
- GGA2 (golgi associated, gamma adaptin ear containing, ARF binding protein 2)
- GIMAP6 (GTPase, IMAP family member 6)
- GPM6A (glycoprotein M6A)
- GPM6B (glycoprotein M6B)
- GRM8 (glutamate metabotropic receptor 8)
- GUSBP3 (GUSB pseudogene 3)
- HMGN5 (high mobility group nucleosome binding domain 5)
- HSD3B1 (hydroxy-delta-5-steroid dehydrogenase, 3 beta- and steroid delta-isomerase 1)
- IFI6 (interferon alpha inducible protein 6)
- IGLJ3 (immunoglobulin lambda joining 3)
- ITGA10 (integrin subunit alpha 10)
- KAT8 (lysine acetyltransferase 8)
- KCNAB2 (potassium voltage-gated channel subfamily A regulatory beta subunit 2)
- KCND3 (potassium voltage-gated channel subfamily D member 3)
- KCNK5 (potassium two pore domain channel subfamily K member 5)
- LINC00260 (long independently transcribed non-coding RNA 260)
- LINC03124 (long independently transcribed non-coding RNA 3124)
- LMNA (lamin A/C)
- LMOD1 (leiomodin 1)
- LOC440895 (two pore channel 3 pseudogene)
- LPAR3 (lysophosphatidic acid receptor 3)
- LPCAT3 (lysophosphatidylcholine acyltransferase 3)
- LRRC37A3 (leucine rich repeat containing 37 member A3)
- LZTS3 (leucine zipper tumor suppressor family member 3)
- MAP2K5 (mitogen-activated protein kinase kinase 5)
- MED20 (mediator complex subunit 20)
- MUC1 (mucin 1, cell surface associated)
- NKX2-8 (NK2 homeobox 8)
- NPPA (natriuretic peptide A)
- NRIP3 (nuclear receptor interacting protein 3)
- OAS1 (2'-5'-oligoadenylate synthetase 1)
- PAPPA2 (pappalysin 2)
- PAX5 (paired box 5)
- PCDHGA1 (protocadherin gamma subfamily A, 1)
- PICALM (phosphatidylinositol binding clathrin assembly protein)
- PKD2L2 (polycystin 2 like 2, transient receptor potential cation channel)
- PKNOX2 (PBX/knotted 1 homeobox 2)
- PODNL1 (podocan like 1)
- PRKCH (protein kinase C eta)
- PRSS3 (serine protease 3)
- PTBP3 (polypyrimidine tract binding protein 3)
- PTPN12 (protein tyrosine phosphatase non-receptor type 12)
- RAB33A (RAB33A, member RAS oncogene family)
- RNF122 (ring finger protein 122)
- ROM1 (retinal outer segment membrane protein 1)
- SENP5 (SUMO specific peptidase 5)
- SERPINI1 (serpin family I member 1)
- SGPP1 (sphingosine-1-phosphate phosphatase 1)
- SLC7A1 (solute carrier family 7 member 1)
- SPN (sialophorin)
- SUGP1 (SURP and G-patch domain containing 1)
- SULT1B1 (sulfotransferase family 1B member 1)
- SUZ12P1 (SUZ12 pseudogene 1)
- SYNJ2 (synaptojanin 2)
- TAF1C (TATA-box binding protein associated factor, RNA polymerase I subunit C)
- TCF20 (transcription factor 20)
- TCP10L3 (t-complex 10 like 3 (pseudogene))
- TENM1 (teneurin transmembrane protein 1)
- TGFBR3 (transforming growth factor beta receptor 3)
- TRBC1 (T cell receptor beta constant 1)
- TRIM2 (tripartite motif containing 2)
- TUBA4B (tubulin alpha 4b)
- UTP18 (UTP18 small subunit processome component)
- VAMP5 (vesicle associated membrane protein 5)
- VARS1 (valyl-tRNA synthetase 1)
- VWA5A (von Willebrand factor A domain containing 5A)
- WDR59 (WD repeat domain 59)
- WIPF1 (WAS/WASL interacting protein family member 1)
- ZFTRAF1 (zinc finger TRAF-type and ring finger containing 1)

Decreased expression (99):
ARHGAP45 CLN6 PNKP ZBTB48 STEAP4 NKX3-2 LAMA3 RAD54L2 TESK1 LIF ZNF205 RNASEL ANKRD36 MAP4K3 XAB2 LRRC8E WDR25 QTRT1 WDR91 ZNF552 SALL2 GADD45G GABPA SPAG4 TPST2
RPL23AP32 FBXL2 ZNF408 DOC2A HSPA1L SAMD9 GYS1 WDR4 ZFP69B FAM120C MATK EGFL7 TPRA1 FKBP10 SLC12A9 SDC3 PRICKLE3 C5AR2 KLHL36 BBC3 MITF RNF121 ARHGEF26 ASH1L IQSEC2
ABCC4 UBQLN4 DUSP2 RHBDD3 MBNL3 ERN2 TAF5L IL4R ADCY6 ZBTB22 USP18 MUC3B LOC100287590 KLHL26 SERPINA3 GNG4 TRIM5 MNX1 TAF13 APOLD1 PLXNA3 HIVEP3 ROBO3 POLA1 ZNF43
NEO1 PACS1 TNRC6B CISH NKAIN1 GLS2 ABLIM3 TENT5C ABT1 TTBK2 RFNG PRODH IRF1 LCP1 SREK1IP1 PARPBP ASAP1-IT1 GLCE SMA4 TWF2 CHAC1 CIRSR SAMHD1 ANXA1
